Organism: Homo sapiens
Source: Enrichr library LINCS L1000 Chem Pert
Set type: genes differentially expressed after treatment with a drug or compound
Resource: https://clue.io/

Up-regulated or higher (94):
RTN2 CSNK1D JCHAIN GATM H2AC6 LEPR ADA KRT19 PILRB YPEL5 GJA1 ADAM28 SH3BGRL SLC38A1 GABRP FTH1 SLC39A6 SOX4 TNFAIP2 KDELR3 APOD ASNS SLC11A2 HMOX1 STK38L
SLC38A2 ZHX2 SLC16A6 VTCN1 CFB TMC5 ATP9A DEPTOR MAGED1 XBP1 TPD52L1 STXBP2 GLUL TUBA1A RAB31 SERPINA3 P2RX4 ARID5B S100A12 EEF1A2 PYCR1 SHTN1 BCL3 VPS13C COL4A1
BASP1 MYRF HBD CBLB TCF4 CPS1 DDR1 NMRK1 DHRS3 RALGDS SOD2 CELSR1 ST6GALNAC2 CXCL5 CCL20 SERPINF1 CP LGALS8 PRSS8 HBP1 FEZ1 SLC6A14 FKBP11 PON2 ABCC3
THBS2 LTBP3 FOXO4 NUPR1 SELENOP TPM2 LCN2 ITGAV VNN1 WDR13 ABCA8 WIPI1 TSPAN13 ANXA1 HMG20B CDK5RAP3 COL5A2 C1RL NTS

Down-regulated or lower (60):
HIGD1A FEN1 COTL1 NDUFAB1 PAICS MCM4 RRM2 NOLC1 ADORA2B CDC42 FAM162A RRAGD PARP2 DTL RRM1 ENO1 H4C3 CENPU DKK1 MATN2 HAT1 GLIPR1 STMN1 PSMG1 PLPBP
PCNA FOSL1 SPRY2 DUSP5 DDX10 RANBP1 PGAM1 CBR3 NUP98 ACAT1 CCN1 PHLDA1 YWHAB SCML1 UPP1 BARD1 CDC42EP3 ALDH1A2 POLE2 CTPS1 CDC25A CTNNAL1 MALL SLC43A3 S100A10
GTPBP8 MCM10 MCM3 ZWINT RRS1 ACOT7 DLC1 GINS2 CCNE2 IL13RA2

Gene set: LJP005 MDAMB231 24H-GSK-1059615-10
